Gene set: tiapride-3663
Species: Homo sapiens
Database: Harmonizome dataset CMAP Signatures of Differentially Expressed Genes for Small Molecules
Set type: small molecule perturbation
Association: gene-small molecule associations by differential expression of gene following small molecule perturbation
Measurement: gene expression by microarray

Increased expression (97):
- ACAP1 (ArfGAP with coiled-coil, ankyrin repeat and PH domains 1)
- ADAM22 (ADAM metallopeptidase domain 22)
- ADAMTS5 (ADAM metallopeptidase with thrombospondin type 1 motif 5)
- ADD2 (adducin 2)
- AGRN (agrin)
- AIM2 (absent in melanoma 2)
- AKAP5 (A-kinase anchoring protein 5)
- ALOX12 (arachidonate 12-lipoxygenase, 12S type)
- AMN (amnion associated transmembrane protein)
- ANXA10 (annexin A10)
- APOA4 (apolipoprotein A4)
- ARHGAP44 (Rho GTPase activating protein 44)
- ARNT2 (aryl hydrocarbon receptor nuclear translocator 2)
- BBLN (bublin coiled coil protein)
- BRINP2 (BMP/retinoic acid inducible neural specific 2)
- BTF3P11 (basic transcription factor 3 pseudogene 11)
- CACNB1 (calcium voltage-gated channel auxiliary subunit beta 1)
- CAMK2B (calcium/calmodulin dependent protein kinase II beta)
- CD226 (CD226 molecule)
- CDH19 (cadherin 19)
- CFP (complement factor properdin)
- CHODL (chondrolectin)
- CHRNB2 (cholinergic receptor nicotinic beta 2 subunit)
- CNR2 (cannabinoid receptor 2)
- CPA2 (carboxypeptidase A2)
- CYP2C9 (cytochrome P450 family 2 subfamily C member 9)
- DCN (decorin)
- DENND2D (DENN domain containing 2D)
- DLC1 (DLC1 Rho GTPase activating protein)
- DSCR4 (Down syndrome critical region 4)
- DTNB (dystrobrevin beta)
- EFNB3 (ephrin B3)
- ESR1 (estrogen receptor 1)
- FBXW10B (F-box and WD repeat domain containing 10B)
- FOXF1 (forkhead box F1)
- FRMD1 (FERM domain containing 1)
- FZD1 (frizzled class receptor 1)
- GAB1 (GRB2 associated binding protein 1)
- GARNL3 (GTPase activating Rap/RanGAP domain like 3)
- GK (glycerol kinase)
- GPR137 (G protein-coupled receptor 137)
- HLA-DMB (major histocompatibility complex, class II, DM beta)
- IGLJ3 (immunoglobulin lambda joining 3)
- IL1RN (interleukin 1 receptor antagonist)
- IRS4 (insulin receptor substrate 4)
- ITPKA (inositol-trisphosphate 3-kinase A)
- KCNN1 (potassium calcium-activated channel subfamily N member 1)
- LGALS4 (galectin 4)
- LILRA2 (leukocyte immunoglobulin like receptor A2)
- MAB21L4 (mab-21 like 4)
- MAP3K13 (mitogen-activated protein kinase kinase kinase 13)
- MAPK11 (mitogen-activated protein kinase 11)
- MARK1 (microtubule affinity regulating kinase 1)
- MC2R (melanocortin 2 receptor)
- MEF2D (myocyte enhancer factor 2D)
- MLC1 (modulator of VRAC current 1)
- MMP24 (matrix metallopeptidase 24)
- N4BP1 (NEDD4 binding protein 1)
- NFKBIB (NFKB inhibitor beta)
- NRIP3 (nuclear receptor interacting protein 3)
- OR2F1 (olfactory receptor family 2 subfamily F member 1)
- PADI2 (peptidyl arginine deiminase 2)
- PAK5 (p21 (RAC1) activated kinase 5)
- PATJ (PATJ crumbs cell polarity complex component)
- PIK3CD (phosphatidylinositol-4,5-bisphosphate 3-kinase catalytic subunit delta)
- PLIN2 (perilipin 2)
- PPM1E (protein phosphatase, Mg2+/Mn2+ dependent 1E)
- PTGDS (prostaglandin D2 synthase)
- RABEP2 (rabaptin, RAB GTPase binding effector protein 2)
- RAD51B (RAD51 paralog B)
- RARB (retinoic acid receptor beta)
- RBFOX2 (RNA binding fox-1 homolog 2)
- RGS17 (regulator of G protein signaling 17)
- RORB (RAR related orphan receptor B)
- RYR2 (ryanodine receptor 2)
- SALL1 (spalt like transcription factor 1)
- SCARF1 (scavenger receptor class F member 1)
- SDHB (succinate dehydrogenase complex iron sulfur subunit B)
- SERHL2 (serine hydrolase like 2)
- SLC25A30 (solute carrier family 25 member 30)
- SLC39A2 (solute carrier family 39 member 2)
- SLIT1 (slit guidance ligand 1)
- SNAPC5 (small nuclear RNA activating complex polypeptide 5)
- SNTB2 (syntrophin beta 2)
- STK38 (serine/threonine kinase 38)
- SYN3 (synapsin III)
- TFDP3 (transcription factor Dp family member 3)
- TNFRSF9 (TNF receptor superfamily member 9)
- TNFSF18 (TNF superfamily member 18)
- TNFSF4 (TNF superfamily member 4)
- TP53 (tumor protein p53)
- TTLL3 (tubulin tyrosine ligase like 3)
- TUBB1 (tubulin beta 1 class VI)
- USP29 (ubiquitin specific peptidase 29)
- VGLL3 (vestigial like family member 3)
- ZFP64 (ZFP64 zinc finger protein)
- ZNF771 (zinc finger protein 771)

Decreased expression (98):
- PCOLCE (procollagen C-endopeptidase enhancer)
- TBC1D8B (TBC1 domain family member 8B)
- DHRS9 (dehydrogenase/reductase 9)
- LYPD3 (LY6/PLAUR domain containing 3)
- KCNJ12 (potassium inwardly rectifying channel subfamily J member 12)
- MTA2 (metastasis associated 1 family member 2)
- CLBA1 (clathrin binding box of aftiphilin containing 1)
- SLC46A3 (solute carrier family 46 member 3)
- STAB2 (stabilin 2)
- SLC68A1 (solute carrier family 68 member 1)
- DDA1 (DET1 and DDB1 associated 1)
- SMO (smoothened, frizzled class receptor)
- KIRREL1 (kirre like nephrin family adhesion molecule 1)
- PC (pyruvate carboxylase)
- PSMB8 (proteasome 20S subunit beta 8)
- C3 (complement C3)
- OR1D2 (olfactory receptor family 1 subfamily D member 2)
- KLF7 (KLF transcription factor 7)
- GABRB2 (gamma-aminobutyric acid type A receptor subunit beta2)
- MAP3K2 (mitogen-activated protein kinase kinase kinase 2)
- TFCP2L1 (transcription factor CP2 like 1)
- DCBLD2 (discoidin, CUB and LCCL domain containing 2)
- NFIX (nuclear factor I X)
- RNF146 (ring finger protein 146)
- KLHL25 (kelch like family member 25)
- CPZ (carboxypeptidase Z)
- CPED1 (cadherin like and PC-esterase domain containing 1)
- MFSD6 (major facilitator superfamily domain containing 6)
- MACO1 (macoilin 1)
- ME3 (malic enzyme 3)
- EXD3 (exonuclease 3'-5' domain containing 3)
- TMEM40 (transmembrane protein 40)
- PTGES2 (prostaglandin E synthase 2)
- SCYL2 (SCY1 like pseudokinase 2)
- MRM1 (mitochondrial rRNA methyltransferase 1)
- GJA8 (gap junction protein alpha 8)
- FGL1 (fibrinogen like 1)
- ZNF510 (zinc finger protein 510)
- TINAGL1 (tubulointerstitial nephritis antigen like 1)
- SERPINI1 (serpin family I member 1)
- DEF6 (DEF6 guanine nucleotide exchange factor)
- PGAP6 (post-GPI attachment to proteins 6)
- IFIT2 (interferon induced protein with tetratricopeptide repeats 2)
- APOL6 (apolipoprotein L6)
- PLXNB3 (plexin B3)
- IL17RB (interleukin 17 receptor B)
- ALPK1 (alpha kinase 1)
- SPIDR (scaffold protein involved in DNA repair)
- SLC12A6 (solute carrier family 12 member 6)
- TSPAN8 (tetraspanin 8)
- CDKL3 (cyclin dependent kinase like 3)
- MICOS10P1 (MICOS10 pseudogene 1)
- LMAN1 (lectin, mannose binding 1)
- NUP62CL (nucleoporin 62 C-terminal like)
- ZNF665 (zinc finger protein 665)
- ETV6 (ETS variant transcription factor 6)
- METTL16 (methyltransferase 16, RNA N6-adenosine)
- MEFV (MEFV innate immunity regulator, pyrin)
- H1-3 (H1.3 linker histone, cluster member)
- SYTL2 (synaptotagmin like 2)
- CWF19L1 (CWF19 like cell cycle control factor 1)
- OVGP1 (oviductal glycoprotein 1)
- PLA2G15 (phospholipase A2 group XV)
- BTC (betacellulin)
- DNAL4 (dynein axonemal light chain 4)
- ERCC2 (ERCC excision repair 2, TFIIH core complex helicase subunit)
- PAIP2B (poly(A) binding protein interacting protein 2B)
- GUCY1B2 (guanylate cyclase 1 soluble subunit beta 2 (pseudogene))
- SLC3A1 (solute carrier family 3 member 1)
- ARC (activity regulated cytoskeleton associated protein)
- SH3TC1 (SH3 domain and tetratricopeptide repeats 1)
- CCNT1 (cyclin T1)
- ATPAF2 (ATP synthase mitochondrial F1 complex assembly factor 2)
- PAX9 (paired box 9)
- FAM86C1P (family with sequence similarity 86 member C1, pseudogene)
- ZNF253 (zinc finger protein 253)
- SLC9A2 (solute carrier family 9 member A2)
- SLC20A2 (solute carrier family 20 member 2)
- PGP (phosphoglycolate phosphatase)
- SLC35H1 (solute carrier family 35 member H1)
- PWAR5 (Prader Willi/Angelman region RNA 5)
- SPRYD7 (SPRY domain containing 7)
- EPN1 (epsin 1)
- ABHD8 (abhydrolase domain containing 8)
- GBP2 (guanylate binding protein 2)
- LMCD1 (LIM and cysteine rich domains 1)
- POLM (DNA polymerase mu)
- SNAPC2 (small nuclear RNA activating complex polypeptide 2)
- TMEM230 (transmembrane protein 230)
- SIRAL2 (SIR2 antiphage like 2)
- GPR176 (G protein-coupled receptor 176)
- SAYSD1 (SAYSVFN motif domain containing 1)
- ENOX1 (ecto-NOX disulfide-thiol exchanger 1)
- APBB1 (amyloid beta precursor protein binding family B member 1)
- C8orf44 (chromosome 8 putative open reading frame 44)
- PGPEP1 (pyroglutamyl-peptidase I)
- DPF3 (double PHD fingers 3)
- PLEKHB1 (pleckstrin homology domain containing B1)
